Gene list: A549 CRIZOTINIB 100NM 24H
Species: Homo sapiens
Database: Enrichr library Sciplex Drug Perturbation Signatures 2025
Set type: genes differentially expressed after treatment with a drug or compound
Resource: https://jaspar.elixir.no/

Up-regulated or higher (499):
VGLL4, BRCA1, RPLP2, ASPM, MBTD1, H1-4, UBE2O, SGPP1, NT5C3A, PPP2R2A, ARHGEF3, UBA6, RPL30, GNL3, TOP2A, EIF3H, CEP112, ELL2, KATNBL1, AAK1, FCHSD2, ZNF367, S100A4, WDR82, CTCF,
MIPOL1, ASXL2, STX8, ANXA4, SCGB2B2, PPIB, WDHD1, DOCK9, CNKSR2, GPC6, BAZ1B, TBC1D8, PAPOLA, CACNA2D1, HACL2, PDE4D, EFNA5, DIS3L, RBL1, ITSN1, CENPI, SETBP1, ZMYND11, VCP, SMURF2,
SYT1, USP7, MVP, MCM10, SLC4A7, CAMK2G, MMS22L, UBE2G1, AGAP1, SRSF7, ARHGAP11B, OSBPL1A, ZNF254, VPS13D, SGMS1, ZNF133, TIGAR, LYN, SUPT20H, HNRNPUL1, KIF21A, SIL1, COL5A2, PLEKHA6, ITPR1,
MYO18A, LRCH1, DDX56, GNB1, RNGTT, TIMM50, GABRB3, DCAF7, INVS, SMARCC2, ARHGAP18, WWOX, RPL23A, EGFR, G3BP2, XPO5, TBC1D5, ATP1B1, DHDDS, TIMELESS, KMT2C, SNRPD2, MICU1, ZC3H13, TRMT112,
NFATC3, PLD5, MRPL30, SLC25A15, ROCK2, FBXO34, EP400, ACAD10, MAU2, FBXW11, RAD51B, RPL35, VTI1A, TTC27, ABI2, YARS1, MTCL1, FTL, FANCA, BAX, PARP14, SYNE2, MAML3, TOP2B, KIF18B,
HUWE1, TAF3, PHF20, ROCK1, TGIF1, CUEDC1, COX6B1, STX10, UBAC2, TBCA, HDAC8, SYNE1, SHCBP1, SETD2, FAM171A1, PAFAH1B3, MAGI3, HJURP, HAVCR1, HIF1A, PRDM5, LRIF1, MAML2, RNF19A, IPO9,
FAM107B, PTPRM, KIAA1958, RFWD3, CAVIN1, SLC7A11, USP1, KANK1, NTRK3, GCLC, NEB, PRKCA, KLHL29, MAP3K21, TXNRD1, PRKDC, NR5A2, MGA, CORO1C, VWA8, CCDC14, CENPP, EMC10, NEDD4, RAD51,
PRKRIP1, HMGCR, ZRANB3, UBE2H, WDFY3, MAP4K3, LIPH, CDC42SE2, NRCAM, SECISBP2L, FAM222B, TRIT1, CCNT2, HNRNPA2B1, CEP250, CASC3, ZNF526, PTP4A1, SEC23IP, ZFAND3, APMAP, BICDL1, MTCH2, MYO19, RALGAPA1,
RNF38, TXN2, GGA3, TAF1B, TPD52, XRCC3, AAGAB, COL4A6, SEPTIN9, AP4E1, CEP128, BSG, ATRX, MICAL3, DENND5A, CSRP1, BASP1, CHRNA5, SRPK2, RAD18, APRT, JADE1, NARS1, S100A6, SLC35F3,
AMBRA1, RABL6, TRAPPC9, TMEM245, THOC2, MPG, BPTF, SLC7A5, MYO10, ITPK1, ANXA2, ARMH3, DIP2B, ST3GAL2, AFDN, MAP7, GPD2, ANKRD11, EGLN1, PAAF1, PLCE1, AFG2A, RPS27A, MAP2K6, PAWR,
MROH1, KLHL25, FTO, IFFO2, USP37, ZNF766, MELK, PHF14, DAPK1, ATXN7, WDR62, CTNNB1, UIMC1, PRRC2B, CENPK, ANKIB1, EDF1, UTRN, ATP8B1, PRAG1, HPGD, EVA1C, CEACAM6, KRT18, MARK3,
EREG, EIF2AK2, SKA2, CUL5, TAF2, LRP5, UGGT1, IMMP2L, PA2G4, GNA12, PCDHB16, ZNF37A, PLAAT3, GIT2, NAA25, PRDX4, JARID2, EXT1, DIAPH3, MAP4K4, ECT2, PRIM2, FOXM1, EXOC6B, TMPRSS4,
CEP170, CD151, PRMT1, ZNF609, SEC63, PTMS, LMBR1, SCARA5, WASL, COG5, FADS2, MLH3, DPP7, MPDU1, PIGU, EIF3I, EFR3A, WWP2, MGST1, SCFD2, CLOCK, SYPL1, BCAS3, VMP1, MGAT5,
COL4A3, THRAP3, TUBG2, UQCR11, HNF4G, CLEC16A, LNX1, MRTFA, NIN, CENPF, RPTOR, CMIP, CNKSR3, MTPN, EMC7, CPNE1, FGD6, REST, CISD1, SMYD4, MAP3K5, NUSAP1, TRIM16, MED13L, PLEKHA7,
FBXO17, NR6A1, DPYSL2, POLK, STAT3, PPCDC, CIBAR1, CAMTA1, PROSER3, CAV1, RCC1, RPL18, GLIS3, MCM9, PRKAG2, ID3, C2CD3, SKAP2, SIK2, PPP1R13B, SCAPER, SPIDR, LRMDA, CLSTN1, ZFX,
CEP350, ZNF618, DNA2, RPH3AL, BAZ1A, OSMR, SSH1, HIBADH, PRKCE, GAPDH, URB1, AP1M2, SLIT3, THADA, HERC4, CLIP1, MEGF9, CEP295, RC3H2, DLG1, TKT, DENR, JADE3, EXOC6, BCL7C,
PITPNM2, FOXK1, GNPDA1, TASOR2, CERS6, NCKAP1, PDS5B, RPS8, DIAPH2, SRGAP2, DYNLRB1, SIPA1L3, RFC2, AKR1C2, MRPL4, INTS7, RPL38, METTL16, FBXL18, ASCC1, PDE4B, DOCK10, FBXL5, INSR, CENPO,
BLM, R3HDM1, ATE1, ATP5F1D, PARD6B, SPTBN1, MYO9B, CDKL5, SNX13, TM4SF20, CDK12, RBM47, CDC27, AOPEP, LARGE1, C5, NRP1, MTR, SMIM44, PLPP2, TEAD1, TTC19, FANCI, FRYL, PDE7B,
MZT2B, NOP58, PKN2, FMN2, RPS2, ARMC9, H1-3, ZNRF3, PUS7, MED13, ACLY, B4GALT5, NHLRC2, CNST, ABHD3, FANCB, BLVRB, RIC8B, GALNT2, WDR7, MYO1E, KIF14, TMEM65, SLC20A1, MEIS2,
SRFBP1, ZFR, CMC2, HNRNPK, IGF1R, ACTN4, PDSS2, SCD, TPD52L1, EIF4E, ZSWIM9, FAM135A, FBXW7, MAP3K13, IARS1, POLA1, MKI67, ARHGAP11A, ATXN7L1, KAT6B, RPLP1, STRBP, LTBP1, SMC3

Down-regulated or lower (500):
ATXN2, SEL1L, PDE3A, VPS53, CCAR1, DYNC1H1, SBNO1, RAB6A, ATP1B3, MUC5AC, ZBTB20, WDR26, TMEM41B, SLC22A23, ABCC3, ACTG1, RAB1A, TOGARAM1, MDN1, YPEL2, CCND1, MRRF, NR4A1, NFAT5, MRPL1,
ZC3H18, NSD1, RANBP17, CDC42BPA, CPSF7, RPS27, JMJD1C, CNTNAP3, RNASE1, RPL32, ASH1L, KARS1, FYCO1, UBN2, HSP90B1, ANAPC5, HSPA9, CTNNA1, SLC35F5, VCAN, TRIM37, PIGL, DENND1A, PUM1, NOSTRIN,
ZHX2, SLC12A2, PCNX4, EIF4G2, PLD3, ST6GAL2, NLK, GATAD1, ECPAS, GRAMD1A, CCT5, PTPRJ, KMT2E, SMAD2, CLDN2, TLK2, SFTPA2, EML4, HIPK2, SH3D19, SMOX, SYAP1, SEC24D, MISP, MKLN1,
FBXL20, ZNF644, ANKRD44, FGG, ALDH1A1, B4GALT1, TNFSF15, TRAM1, URI1, LOC102724023, USP24, BFAR, SANBR, SPECC1, MLPH, AKR1B10, GLDC, BICD1, EHBP1, RPL10A, NINL, MRPS34, NLN, ZMYM2, N4BP2L2,
RETREG3, PARN, MARCKS, CRK, UBE2D2, ACYP2, SMIM14, NUCB1, DIS3L2, HKDC1, PREPL, EZR, PICALM, RDH10, HEATR5B, GRB10, TASOR, CAB39, RBM39, SCAMP2, KPNB1, TOR1AIP2, RPS11, RNF220, TM4SF4,
PIAS1, TNPO3, RRBP1, SEPTIN6, CREB1, UBR4, OPA3, IDH1, YWHAZ, AKAP13, ACTR2, MGLL, ANKRD17, GALNT1, MAP3K14, FNDC3B, PPP1R21, SPAG9, EEF2, SPG11, USP34, TSG101, CMTM4, UNK, USP36,
MUC5B, NDE1, LAMB1, SZRD1, SERINC5, ERC2, MACF1, CACNA1D, RIOK3, KYNU, CA12, RNF4, CCDC91, LRRFIP1, ARHGAP21, VCL, GOLGB1, SLC6A4, SHTN1, RPS9, FHIT, MBNL1, PRDX1, FCGBP, EIF4E2,
MYO9A, TCF25, PLEC, CHN1, CD46, DOCK8, ACAP2, HDLBP, FBXL17, IER3, PRRC2C, MCU, CNTNAP3B, TGFBR3, CLPTM1, TRPM7, PITPNA, YLPM1, ARHGAP26, TBCD, CANX, ABTB3, NSD2, YIPF4, FILIP1,
ARHGEF28, DCBLD2, TPM1, ESYT2, HECTD4, PARD3B, LTBR, MRTFB, TLK1, GIGYF2, LPGAT1, H3-3B, EIF4A1, ZFAND6, TM9SF3, NRAS, HOMER2, SYNCRIP, APP, HLTF, BLTP2, XRCC5, AVPI1, PDE8A, PSEN1,
CUX1, MAVS, GSR, MECP2, TNFRSF10B, RARB, GMDS, ACACA, CAPRIN1, ATOSA, SLC25A3, RBM6, LRRC41, HNRNPU, SMYD3, TCF7L2, ITGA3, UBA2, MYADM, MAPKAPK2, TAF1, PKP4, IPO7, ANTXR1, CDK13,
PLAUR, GSTP1, CATSPERB, ST8SIA4, CNTN1, AKAP9, PSMB7, MTHFD1L, GTF2IRD2B, KLF13, ITSN2, CCNY, PHKB, SQSTM1, SKIL, SPNS1, FRS2, EIF2AK1, ABCC4, TM4SF1, DMXL1, GATAD2B, ELF2, WDR73, IGFBP4,
ETNK1, GPCPD1, ALDH3A1, NSMCE2, INPP4B, MAPRE2, NPEPPS, RB1CC1, TTC3, MTUS1, RAP1B, PLEKHH2, TMED10, ILKAP, DSPP, PAPPA, LRP8, RPS6KA3, ATXN1, MSL2, PER2, BAIAP2L1, SREBF2, TUT7, ENSA,
FTH1, C1QBP, IBTK, LARP1B, FN1, ITFG1, SFXN5, ATP9A, CDC42BPB, ROBO1, SH3PXD2A, LGR4, PCNX2, ZZEF1, CLMN, TENT2, SMC5, POC1B, TBX18, BAG1, CA5B, NTN4, RPL13A, RASSF9, KIF16B,
PDLIM5, ORC3, ZNF704, MAGI2, SERPINE1, ZBTB4, P4HB, ATG5, WDR72, ST3GAL3, SETD5, AP1G1, KIAA0319, LITAF, TNFRSF1A, SOS1, TRRAP, SLC22A3, RPSA, NRG1, CYB5B, RHOF, UCHL1, EIF3K, SRSF4,
SCN9A, PLCB4, MAGT1, KDM6A, LLGL2, PDIA5, THSD7A, IQGAP2, AP3D1, ILRUN, DNAJC10, ZC3HAV1, GOLIM4, TBL1X, VPS54, ARF4, POGZ, CPNE8, ASCC3, RNF130, OLA1, ETFA, RPS4X, SHLD1, STRN3,
RNASE3, FLNA, VDAC1, CD55, PLIN3, PTPN3, SAMD4B, KLF3, EWSR1, ERBIN, BUD23, UBXN4, LAMP2, KRT81, MBD4, KANTR, B4GALT4, KIAA0232, IRS2, APPL2, CTBP2, LUZP1, MACROD2, NQO1, NUDCD3,
TJP1, UBE2D3, CASK, KAT6A, PKM, PTBP3, MTDH, ERMP1, TECPR2, RERE, PHLPP1, YWHAQ, UBL4A, SCAF11, P3H4, ZKSCAN1, CHKA, MFF, CALR, FAM177A1, RAPGEF2, ASPH, RNF145, GOLPH3L, GGNBP2,
RHOT1, DEK, AVL9, RHPN2, KANSL2, RBBP4, SIDT1, GTF2IRD1, KTN1, CACNG8, TCP11L1, CSTPP1, XBP1, INO80, KCMF1, NBEAL1, EFTUD2, CSNK1A1, DOCK1, RNF213, RBBP6, TTC28, RPL8, ANK3, DENND5B,
SMARCA1, GOLGA4, KIAA1549, WDR59, HADHA, FGA, CKAP4, PCDH9, TP63, CENPB, HERC1, UBE2R2, TPT1, SEC11A, RASSF3, ATN1, IGF2BP3, TRA2A, PMEPA1, SCMH1, MTFMT, CAPNS1, ATP2B1, TFPI, PHF12,
TM9SF2, LRP10, MAP3K2, SRGAP1, MPRIP, NCOA3, SLTM, PCMTD1, CYSTM1, ZSWIM6, JUP, KDM5B, PPFIA1, ARHGDIA, BRD10, BMPR2, MRPL13, CUL3, SLC2A3, NTS, CPLX2, HECTD1, KPNA2, ADAM10, CYP24A1
